CPC006 HEPG2 6H-BRD-A62809825-10.0
Homo sapiens, Enrichr library LINCS L1000 Chem Pert

Set type: genes differentially expressed after treatment with a drug or compound
Resource: https://clue.io/

Up-regulated or higher (82):
- ACSF2 (acyl-CoA synthetase family member 2)
- ACTG1 (actin gamma 1)
- ACTL8 (actin like 8)
- ADCYAP1 (adenylate cyclase activating polypeptide 1)
- ADH5 (alcohol dehydrogenase 5 (class III), chi polypeptide)
- AKR1B1 (aldo-keto reductase family 1 member B)
- ANP32A (acidic nuclear phosphoprotein 32 family member A)
- APBA1 (amyloid beta precursor protein binding family A member 1)
- ARHGAP28 (Rho GTPase activating protein 28)
- ARIH1 (ariadne RBR E3 ubiquitin protein ligase 1)
- ASB6 (ankyrin repeat and SOCS box containing 6)
- ASRGL1 (asparaginase and isoaspartyl peptidase 1)
- ATP11B (ATPase phospholipid transporting 11B (putative))
- BAHCC1 (BAH domain and coiled-coil containing 1)
- BMP10 (bone morphogenetic protein 10)
- C1orf35 (chromosome 1 open reading frame 35)
- C3 (complement C3)
- C5 (complement C5)
- CA4 (carbonic anhydrase 4)
- CARMIL1 (capping protein regulator and myosin 1 linker 1)
- CAT (catalase)
- CCDC144A (coiled-coil domain containing 144A)
- CCL25 (C-C motif chemokine ligand 25)
- CDC40 (cell division cycle 40)
- CDH3 (cadherin 3)
- CDHR1 (cadherin related family member 1)
- CEP76 (centrosomal protein 76)
- CFH (complement factor H)
- CMAS (cytidine monophosphate N-acetylneuraminic acid synthetase)
- CPD (carboxypeptidase D)
- CROCC (ciliary rootlet coiled-coil, rootletin)
- CTF1 (cardiotrophin 1)
- CYP51A1 (cytochrome P450 family 51 subfamily A member 1)
- DCTD (dCMP deaminase)
- DMWD (DM1 locus, WD repeat containing)
- DNAI2 (dynein axonemal intermediate chain 2)
- DPM2 (dolichyl-phosphate mannosyltransferase subunit 2, regulatory)
- EPHB2 (EPH receptor B2)
- EPN2 (epsin 2)
- EPOR (erythropoietin receptor)
- ERLIN1 (ER lipid raft associated 1)
- EYA1 (EYA transcriptional coactivator and phosphatase 1)
- FAIM (Fas apoptotic inhibitory molecule)
- FERRY3 (FERRY endosomal RAB5 effector complex subunit 3)
- FOXF1 (forkhead box F1)
- GCFC2 (GC-rich sequence DNA-binding factor 2)
- GDI2 (GDP dissociation inhibitor 2)
- HDAC6 (histone deacetylase 6)
- HSD17B11 (hydroxysteroid 17-beta dehydrogenase 11)
- HSPG2 (heparan sulfate proteoglycan 2)
- IFT122 (intraflagellar transport 122)
- JMJD7 (jumonji domain containing 7)
- JPT2 (Jupiter microtubule associated homolog 2)
- KIF5C (kinesin family member 5C)
- LOX (lysyl oxidase)
- MBNL1 (muscleblind like splicing regulator 1)
- MPP3 (MAGUK p55 scaffold protein 3)
- NPM1 (nucleophosmin 1)
- NRXN2 (neurexin 2)
- OR2B2 (olfactory receptor family 2 subfamily B member 2)
- PAX4 (paired box 4)
- PKP3 (plakophilin 3)
- PLCE1 (phospholipase C epsilon 1)
- PLS1 (plastin 1)
- PPARG (peroxisome proliferator activated receptor gamma)
- PRKAG2 (protein kinase AMP-activated non-catalytic subunit gamma 2)
- PTK2B (protein tyrosine kinase 2 beta)
- PTN (pleiotrophin)
- RFC2 (replication factor C subunit 2)
- RPA2 (replication protein A2)
- SH3BP5 (SH3 domain binding protein 5)
- SLC14A2 (solute carrier family 14 member 2)
- SLC19A4P (solute carrier family 19 member 4, pseudogene)
- SLC25A13 (solute carrier family 25 member 13)
- SLC5A6 (solute carrier family 5 member 6)
- SSBP2 (single stranded DNA binding protein 2)
- TAF6 (TATA-box binding protein associated factor 6)
- TAPBPL (TAP binding protein like)
- TBC1D1 (TBC1 domain family member 1)
- TNFRSF11B (TNF receptor superfamily member 11b)
- XPO7 (exportin 7)
- ZNF132 (zinc finger protein 132)

Down-regulated or lower (51):
FLJ11292 CRYZ DYNC2LI1 GATA2 DLK2 CRYBB1 DRD1 STK38 ARF4 ADGRE3 HSPH1 DNTTIP2 ASB8 DHRS2 CALM3 AMOT LRFN4 NTRK2 KEAP1 DNAJC9 COPB2 CALR JMJD6 CEP164 PPP1R17
CCL22 AAK1 EML3 SUGCT TLE1 MELK BABAM2 MAPKBP1 AP3S2 C2orf72 UBE2L6 CASP7 ATF7IP AKR7A3 TGFB1 ATP9B DPY19L1 BLK COL2A1 CACTIN HFE ADM CENPC TOP2A GM2A
BAHD1
